Organism: Homo sapiens
Source: Harmonizome dataset Carcinogenome Chemical Perturbation Carcinogenicity Signatures
Set type: small molecule perturbation
Association: gene-small molecule perturbation associations by differential expression of gene following small molecule perturbation
Measurement: gene expression by L1000 assay

Increased expression (44):
CHN1, P4HTM, CHMP6, C2CD2, STAP2, MLLT11, ATP11B, INPP4B, STK10, ARL4C, TIMP2, LYN, ADGRE5, CASP2, CYCS, EGF, LCN2, ALDOC, IKBKE, MDM4, RRAGA, PRR15L, DCUN1D4, SREK1, CORO1A,
EPHA3, TXNL4B, GSTZ1, DNMT3A, GPATCH8, STAT3, CYP2R1, WDR19, TAPT1, NMU, ADRA2A, IKZF1, TBC1D9B, TOP6BL, LAMB3, CD40, RNF139, IGFBP2, OXCT1

Decreased expression (47):
- DHRS7 (dehydrogenase/reductase 7)
- OXA1L (OXA1L mitochondrial inner membrane insertase)
- ISOC1 (isochorismatase domain containing 1)
- NT5DC2 (5'-nucleotidase domain containing 2)
- CCDC86 (coiled-coil domain containing 86)
- LDHD (lactate dehydrogenase D)
- GDF15 (growth differentiation factor 15)
- TM9SF3 (transmembrane 9 superfamily member 3)
- CCNB2 (cyclin B2)
- PCNA (proliferating cell nuclear antigen)
- CNDP2 (carnosine dipeptidase 2)
- ALDH1A1 (aldehyde dehydrogenase 1 family member A1)
- TIMM9 (translocase of inner mitochondrial membrane 9)
- HLA-DMA (major histocompatibility complex, class II, DM alpha)
- DNAJB6 (DnaJ heat shock protein family (Hsp40) member B6)
- RGS2 (regulator of G protein signaling 2)
- ST6GALNAC2 (ST6 N-acetylgalactosaminide alpha-2,6-sialyltransferase 2)
- PHKA1 (phosphorylase kinase regulatory subunit alpha 1)
- TOR1A (torsin family 1 member A)
- DDX3Y (DEAD-box helicase 3 Y-linked)
- WASHC4 (WASH complex subunit 4)
- ACTMAP (actin maturation protease)
- SULT1C4 (sulfotransferase family 1C member 4)
- HSPA8 (heat shock protein family A (Hsp70) member 8)
- RNF167 (ring finger protein 167)
- ATP6V1D (ATPase H+ transporting V1 subunit D)
- MYL6B (myosin light chain 6B)
- GAL3ST1 (galactose-3-O-sulfotransferase 1)
- TAOK3 (TAO kinase 3)
- CHEK1 (checkpoint kinase 1)
- COMMD9 (COMM domain containing 9)
- RANGRF (RAN guanine nucleotide release factor)
- ID2 (inhibitor of DNA binding 2)
- SCRG1 (stimulator of chondrogenesis 1)
- TRIM8 (tripartite motif containing 8)
- C1GALT1 (core 1 synthase, glycoprotein-N-acetylgalactosamine 3-beta-galactosyltransferase 1)
- REEP5 (receptor accessory protein 5)
- RBM34 (RNA binding motif protein 34)
- CPSF7 (cleavage and polyadenylation specific factor 7)
- MAP4K4 (mitogen-activated protein kinase kinase kinase kinase 4)
- ACSL1 (acyl-CoA synthetase long chain family member 1)
- SAC3D1 (SAC3 domain containing 1)
- PRPF19 (pre-mRNA processing factor 19)
- TGFB3 (transforming growth factor beta 3)
- SLC7A5 (solute carrier family 7 member 5)
- TM6SF1 (transmembrane 6 superfamily member 1)
- TMEM186 (transmembrane protein 186)

Gene set: CRCGN008_HEPG2_24H:E09
tin (ii) chloride 9.9 um perturbation at 24 h in HEPG2 (Carcinogenome)
